Experiment: PPARG V290M DOMNEG MOUSE GSE11870 CREEDSID GENE 1726 DOWN
Species: Mus musculus (genes given as human orthologs)
Database: ChEA3 benchmark signatures
Content: genes that go down after a single transcription factor is knocked out, knocked down or overexpressed (GEO study)

Genes (196):
ACADM, ACSL1, ACTB, ADAMTS1, ADAMTS12, ADAMTS15, ADH1A, ADIPOQ, ADM, AGT, AHCYL1, ALDH1A1, ALDH6A1, AMOTL2, ANXA1, AP3S1, APBB2, APOD, B2M, BICC1, C3, CALR, CAT, CAV1, CAVIN2,
CCDC71L, CDC42EP3, CDH11, CDKN1B, CEBPA, CELF2, CFD, CLEC2D, CLK1, COL6A1, COXFA4, CREBRF, CST3, CYB5A, DCN, DDX5, DEK, DENND2B, DHRS3, DPEP1, EBF1, EEF1A1, EGR1, EHBP1, EIF4A2,
EMC2, ERO1A, ERRFI1, EXOC5, FABP4, FABP5, FAM120AOS, FAT1, FAU, FIBIN, FMO1, FMO2, FRMD6, FST, FTH1, GAS1, GJA1, GPBP1, GPC3, GPC4, GPM6B, GSN, GSTA3, GSTM1, H1-2,
H3-3B, HADH, HIPK3, HMGB1, HP, ID1, IDH1, IFNGR1, IGFBP3, IGFBP4, INMT, IRF2BP2, ITM2B, JUND, KLF6, LAMP2, LBP, LGALS1, LNPEP, LPIN1, LPL, LUC7L3, MALAT1, MARCKS, MATN2,
MNDA, MORF4L1, MOSMO, MRFAP1, MT2A, MYADM, NACA, NAMPT, NDRG2, NEDD4, NFE2L1, NFKBIA, NID1, NPR3, NRP1, OGN, OSR1, PAM, PANK3, PDCD4, PDK4, PENK, PIK3R1, PLAAT3, PLAGL1,
PLPP3, PNPLA2, PRDX1, PSAP, PTGES3, QRICH1, RBBP4, RBMS1, RBMS3, RDX, RETN, RHOB, RHOBTB1, RIN2, RNASE4, RPL10, RPL10A, RPL11, RPL19, RPL22, RPL23, RPL23A, RPL27A, RPL3, RPL35,
RPL36A, RPL38, RPL6, RPL7A, RPLP1, RPLP2, RPS12, RPS2, RPS23, RPS24, RSRP1, S100A10, S100A11, S100A6, SAT1, SCARA5, SELENOP, SEPTIN7, SERPINF1, SERPING1, SH3BGRL, SMARCA2, SMIM14, SPTBN1, SRSF5,
STX16, SULT1A1, SUMO2, TASOR, TIMP4, TMBIM6, TMSB4X, TOB2, TSC22D1, TSC22D3, TUBA1A, TUG1, TXNIP, UBA52, UBC, UQCRB, VEGFD, VIT, YIPF4, YTHDC1, ZRANB2
